# DMAP1

Organism: Homo sapiens
Source: Harmonizome dataset CM4AI KOLF21J CRISPRi Gene Perturbation Atlas
Set type: gene perturbation
Association: gene-gene perturbation associations by differential expression of gene A following perturbation of gene B
Measurement: gene expression by RNA-seq

DNA methyltransferase 1 associated protein 1. This gene encodes a subunit of several, distinct complexes involved in the repression or activation of transcription. The encoded protein can independently repress transcription and is targeted to replication foci throughout S phase by interacting directly with the N-terminus of DNA methyltransferase 1. During late S phase, histone deacetylase 2 is added to this complex, providing a means to deacetylate histones in transcriptionally inactive heterochromatin following replication. The encoded protein is also a component of the nucleosome acetyltransferase of H4 complex and interacts with the transcriptional corepressor tumor susceptibility gene 101 and the pro-apoptotic death-associated protein 6, among others. Alternatively spliced transcript variants encoding the same protein have been described. [provided by RefSeq, Jul 2008] (NCBI Entrez Gene Database, 55929)

Increased expression (499):
SOX4, MDGA2, OTX2, NCOA4, MBTPS2, DNAJC30, CCDC69, TSC2, RUSF1, ICOSLG, ZNF568, RALYL, FLCN, WBP11, KIAA0825, TFR2, ARHGAP12, TCHP, FMN2, CPXM2, PRR19, ERCC6, SLCO2A1, ZNF510, ZNF200,
RASSF5, ENC1, IGSF5, WDR1, CDH15, IL2RB, EYS, BAG3, TIRAP, DCDC2C, OR2B6, PLXDC1, SERPINI2, ZYG11A, NOL4, ART5, NAB2, SLC30A3, APCDD1L, ALDH1L2, SOX9, CNR1, NLRP10, ZBTB7C, H2AC16,
PKNOX2, CA4, SKAP2, IFT46, POMT1, CDH23, DNAJB2, RNF212B, MYLK3, RAMAC, FILIP1, DDX6, GRHPR, GTF2A2, ENPP1, SPTAN1, SET, GRIK1, UBL5, BIN1, TENM1, PRKCI, GPS2, ZNF385D, GAREM1,
GRB10, ARSB, LRP1, YWHAE, WDR31, NELFB, KIT, MTIF3, SYNGR3, LACTB2, SERPINB9, PLEKHA5, AHCYL2, ADCY2, EEF1A1, RPL32, PARP1, C18orf32, CTTNBP2, RPS17, H2AC20, TSPYL1, HAUS8, ZNRF3, UQCRFS1,
ST3GAL6, MPLKIP, CEP57L1, PANK1, MTHFR, ZCRB1, WWC1, ITSN2, ATP6V1B2, DPH5, SPRTN, SLC39A10, PRMT2, RPL5, MORF4L1, TMEM35B, RPS27L, VBP1, PARD3B, DIP2A, IK, DOCK9, RAB5A, GRID2, LEFTY1,
ALG1L2, FGD5, TMEM145, SLC6A3, TMEM25, HINFP, RPL27A, MYOM1, FGF20, RENBP, TGFB1, SIRT2, HTR6, FSD2, SACM1L, FBLN2, TPRN, SPOCK2, COL4A3, TMPRSS11D, KDM3A, SSTR2, GABRA4, SCGB3A2, ATXN2L,
KHNYN, TMEM191C, ZFP57, GAL, VSTM2B, MYRF, GSTM3, MCM6, HES4, SLC25A42, MRPL53, PKD1L3, VPS18, PLIN1, ZNF800, CCDC149, OLFM3, OLFM1, SCGN, MANSC4, FBXL2, RCCD1, ROBO3, DCDC2, ZFYVE1,
SIK1, TAOK3, IZUMO3, CCDC142, DYRK1B, KREMEN2, SPESP1, RAB36, CAPN3, TKFC, CLDN15, BCL11A, IGFLR1, LAT, TPRA1, NTM, HPS6, EIF4B, UNC5CL, ZNF225, SPRR2F, HSPA4, TMEM265, TMEM196, ZNF606,
NBPF14, SLC25A4, RPS9, CSGALNACT1, APOBEC3G, ATRIP, EFNB1, PDE4C, CFAP206, TMEM269, H2AC7, ARMH1, RTL4, H4C12, H3C6, C10orf143, H2BC8, LOC124902694, ATP5MGL, PHAF1, NEXMIF, BTBD8, FAM241A, CEMIP2, TSPOAP1,
PWWP3B, REXO5, CRAMP1, H2BC12, TAFA5, PRELID3A, KIF1C-AS1, ZMAT1, CALCR, CALCA, CUL9, IDO1, CATSPER4, UQCC1, CDK9, KCNAB1, RPL13, RPL18, RHOBTB2, IRF9, CCDC15, USH1C, PTPRR, PITPNM2, CTBS,
PXDNL, MLLT1, SVEP1, PTPRN, ARL5C, TFPI, SAT1, PARS2, RBM43, PPM1M, VCX3A, SOCS3, GPR82, NPIPB7, POU2F3, KCND3, BHLHE41, UGT2B4, RGS20, FIZ1, GJD3, TLR6, SSBP3, IL27RA, APOBEC4,
MSMO1, CFAP43, CFTR, GUCY1A2, SEMA3B, PRR12, SPATA24, GFI1, CTC1, TDRD12, TAC4, KDM4D, GOLGA6B, CAMK2A, KLF4, JAKMIP3, HGH1, SMIM24, ESYT2, POLR3K, MEGF10-DT, XAB2, MUC16, NEDD9, PCDHGA6,
SERP2, RPS20, PROCR, APELA, HTR1A, ARG1, TNNI3K, DLL1, NAALADL2, FAM50B, ACRV1, NACAD, KRT7, TMCC3, FOXP2, MBOAT4, UNC93B1, CAV2, CAV3, LRRC36, GLYATL1, PSD, CLC, AQP4, ADGRA2,
HCRT, EFCAB5, CST4, ZFAND2A, MALT1, ZNF703, RNF112, IGFBP3, JMJD8, GSDMA, PLAC8L1, RSPH9, AOC2, DAGLA, NAT2, RDM1, ZNF658, N4BP2L1, POC1A, NBPF20, PACRG, SDR42E1, GHITM, DLGAP2, DLGAP3,
GALNTL6, NPC2, EVI2B, SLC17A9, TMEM255A, RPL12, PLA2G6, GDPGP1, ZFP41, KCTD16, KCTD19, KBTBD4, EPHA3, PLCL1, SPATA9, NFKB2, CER1, SEC14L6, MROH7, SOD3, LYL1, ACSBG1, AGAP9, CHCHD3, MOB2,
EIF4EBP3, MOG, LYPD1, SLC38A6, YBX3, AOAH, OSTM1, TMEM31, OTOP2, TMEM200B, FBXL3, GALE, SPON2, SNTG2, CHRNB4, C2orf76, SPX, SPR, NPTX1, MYO1F, LGALS8, BMP4, RASSF7, SPTSSA, SPAG1,
GALC, RASGRF1, RASGRF2, FEM1B, SCIN, PCDHGA12, SAXO2, NPL, CLCF1, ANKRD44, SPAG6, MPZ, CORO7, YJEFN3, SLC28A2, PARP14, RGPD8, ARRDC4, TNS1, TPM2, HAPLN4, ZSCAN29, ZNF554, SNPH, TNFAIP6,
PLP2, PRSS35, OXT, ATG16L2, DDX28, GPRIN3, KHDRBS2, ZNF341, TMEM140, CCDC30, DPPA3, SMC1B, PRSS36, TNFAIP3, RDH13, MPZL1, SH2D3C, TIMP4, ZNF214, PAPPA, FITM2, MOXD1, FSTL5, GPR141, FGF11,
ZNF736, APOL2, TBCA, AK3, MFSD6L, PLA2G4B, PLA2G4A, ZNF473, LIG4, ZKSCAN7, ZNF385C, RAB3IL1, KANK3, FAM47E, DBX2, BCAS1, PPP1R37, SNX17, MSRB3, CBR3, ADAM21, SGSH, DIDO1, GABRG2, CLNK,
GSTP1, ASCL2, GRAP2, IQSEC3, PRCD, LTB4R, C17orf100, C10orf95, CLN5, ERCC2, ARL4C, UBE3B, MICOS10, LRFN5, GLI3, HSP90AA1, EDRF1, C1orf21, DPAGT1, CLDN12, PALS2, AUTS2, EVA1C, MRPS14

Decreased expression (213):
FASTKD3, PHF13, TBC1D32, PKIG, ARHGDIA, CDT1, NAF1, TNS3, CCAR2, ARHGEF12, KLRG1, IRF3, SRGAP2C, PDP2, KAT14, POU5F1B, ELP1, RETREG3, ARL2BP, GABPB1, NCOA5, E2F7, ZNF253, INTS15, TCP11L1,
CBY1, NALF1, MXD4, TMC6, MPPED2, ZNF592, COPS4, ASRGL1, SHOC2, ADAT1, BDH2, PAIP2B, STOML2, UBR3, PEF1, NDUFB4, MGME1, TENM4, GFER, ZNF347, SLC2A4RG, TYMS, PRDM14, ZNF529, MRPL49,
PARVB, SLC66A3, CCNF, TCF4, SS18L2, PROSER1, SERINC1, GCSH, RGL3, DBNL, SASS6, ECHDC2, VPS37C, DRC4, TBC1D24, MED29, PIGS, EML1, ANGPT1, IFNLR1, MED25, PHKA2, SGTA, DTX1, CREBZF,
GPR161, GCN1, ZNF32, CIB1, LPAR2, CEBPB, RHBDD2, MRTO4, ZNF85, FADD, FASTK, CAMKK2, HTR1F, GDAP1, NAT14, RBCK1, OBI1, TAFA4, NAA38, RBM19, GAA, MAEA, MINPP1, GLRX2, CFAP20,
HP1BP3, INSIG1, PCMT1, PXYLP1, ZNF738, CPSF7, BANP, PGAP4, RIGI, DAGLB, LRWD1, CEP63, CHST6, VPS50, ATAD5, CPNE8, ITGA2B, ALG3, ATP6V1E2, IGSF9, STON1, ABCB8, FBXO27, MBIP, C6orf141,
PRKCZ, TACO1, SYNGR2, PHF20, MND1, SPOPL, COA1, DNAJC14, DYNC2LI1, TSPAN33, KIF21B, TRIB2, APPBP2, FBXL13, CLPB, MTPAP, MAST1, CCDC148, STK32C, FAM8A1, PPP2R5E, RWDD1, AIMP1, BIRC2, SMIM19,
MRPL42, EPHA1, LMNB2, GNPDA1, EAPP, SMIM12, LAMP2, ANXA7, HYOU1, GSK3A, CLASP1, CZIB, EFCAB13, IQCB1, CPEB4, RILPL1, SEC22C, SP110, B4GALNT3, TBL1XR1, GMEB1, CDK5RAP2, SRP19, TSG101, LMAN2,
SEC13, KDELR2, FANCD2, JTB, NETO2, ATM, CDK11B, ITFG2, IER3, HNRNPD, DUSP16, ARNT2, PDGFD, HFM1, EMSY, DEDD2, RNF217, RNF26, THAP6, SPIDR, HMCES, BNC2, GOLGA3, TAF8, CEP162,
CCNDBP1, NMB, ECHDC3, CYB5R3, KIAA0586, DTX2, CSPP1, EHD4, STX2, TTLL5, RBBP6, REXO1, NCKAP5
